Set: SYNGR1
Species: Homo sapiens
Database: Harmonizome dataset LINCS L1000 CMAP CRISPR Knockout Consensus Signatures
Description: synaptogyrin 1. This gene encodes an integral membrane protein associated with presynaptic vesicles in neuronal cells. The exact function of this protein is unclear, but studies of a similar murine protein suggest that it functions in synaptic plasticity without being required for synaptic transmission. The gene product belongs to the synaptogyrin gene family. Three alternatively spliced variants encoding three different isoforms have been identified. [provided by RefSeq, Jul 2008] (NCBI Entrez Gene Database, 9145)
Link: https://ncbi.nlm.nih.gov/gene/9145
Set type: gene perturbation
Association: gene-gene associations by differential expression of gene A following perturbation of gene B
Measurement: gene expression by L1000 assay

Increased expression (250):
CHI3L1 ZDHHC6 USP7 TFF1 NUSAP1 CHEK2 MMP12 DLGAP5 TMSB15A DCXR NEK2 IFRD2 OIP5 KIF20A TIMM22 SLC4A4 CCNB1 PUF60 PBK KRT20 SPC25 NTS CEP55 THY1 HMGB2
CDC20 CEMIP BIRC5 UAP1 AURKB FGFR3 CENPX TMEM106C MMP3 RNASEH2A LMNB1 MYBL1 NNMT VCAM1 NAT1 MAD2L1 CDKN3 PITX3 FABP7 HMMR H2AX MDFIC HMGCS2 PI3 PRIM1
CCNA2 PRC1 ASF1B HMGB1 IMPA2 PTTG1 RPA3 FOXM1 ADI1 PLA2G2A STEAP1 TMPO PIMREG UBE2S HSD11B1 KIF15 IGFBP5 EIF5A SORD LOX KIF4A AP2S1 SLC6A8 NQO2 PSRC1
UNG TNFAIP6 DSCC1 GINS2 DCK PLK1 AOC1 TMEM38B CDCA4 LYZ DACT1 GMDS SDC2 NEBL KIF23 BTF3P11 DHFR PAFAH1B3 NUP37 P3H2 TK1 PSMC3 NEIL3 RLIG1 LGALS4
NAE1 KIF11 NUCKS1 ABHD10 CXCL12 YWHAE PGAM1 LTF PSD3 TOP2A MAP3K5 RBM34 PSIP1 CASP2 CIAO3 GRIA2 LZTFL1 SPINK4 IL7R NUP107 CDCA3 PRKD3 FCGR3B DEPDC1 GAP43
TFF3 FBXO5 FPR1 SULF1 ELP5 NCAPG2 PARPBP ARHGEF12 PXMP2 RCAN1 FCER1A DOK5 TRIP13 SIVA1 CA2 SPINT2 SPA17 FERMT1 SLC1A1 H1-0 GATM HNRNPL MYBL2 ENO2 ITGB3BP
CRIP2 TMEM158 RFC4 PITX1 ECT2 PRKACB DBF4 ECI2 SCRG1 PLP1 MRPL16 P2RY14 TPM2 CDT1 GCA IL15 RFC5 PSAT1 ANPEP BGN STMN1 CA9 EXOSC9 CCNE2 IQGAP2
CD1E CCNB2 GLOD4 C1R MUC2 TRMT5 SHLD2 MAT2B POU4F1 GLIPR1 EMP2 PLOD2 GINS1 HMGN5 TECR HSD11B2 FCGBP TMEM14A TBC1D31 MOCS2 AIMP1 ARL6IP1 C8orf33 LACTB2 CDC45
COQ8A SCD NDC80 CDK1 TMEM176B DIRAS3 PMP2 IL1R2 DUT TTK RANBP1 WNT5A GLUD1 GFAP CDKN2C EPHX2 CTSZ BUB3 NDRG1 STOML2 OLFM4 RAD51 NCAPD3 LSM4 SORL1
DEK ALDOB HADHA REG3A DHPS NQO1 ASPM CNOT7 NUDT1 TPX2 ARB2A SRSF6 AMD1 RUVBL1 PCSK1 MAP7 HOXC6 IER3IP1 S100P GGPS1 CD2 FBXO11 HPF1 H2AZ2 AKR7A2

Decreased expression (250):
IFI27 MX1 ISG15 IFI44L TNFSF10 APOD PEG10 FN1 GNAS IFIT1 TFPI2 IFI6 LGALS3BP COL4A5 GAPDH HSPA1A IER5 SERPINB2 GEM CYP4B1 TM4SF1 CXCL10 SYNGR3 FOSB DUSP5
IGF2BP3 HSPB8 OAS1 CXCL13 DEGS1 MVP JAG1 HSPA6 PDGFC POLG2 AKR1C2 KRT14 TACSTD2 TRIM22 IRF7 BTG2 PLK2 FABP4 AMOTL2 LAPTM4B FLRT3 BST2 MGLL COL15A1 OAS2
COCH DYNLL1 TJP2 NAV2 MX2 NVL GPRC5A CYP1A1 ATF3 DEFB1 ARHGAP29 IFITM1 BIK IFI44 AHR SPATS2L NEU1 TENT5A SVIL CFB KLHL24 DNAJB1 OAS3 COL9A2 MEIS1
IFIT3 RNF167 A2M HERC6 BEX4 PPP1R15A JCHAIN KRT17 TGFA LDOC1 WASL TNFAIP3 QPRT H2BC12 LCN2 BASP1 PRSS8 DNAJC12 IL1RN FILIP1L TUBB2A MAGED1 GSN ZBED2 RSAD2
DUSP4 MICAL1 RFTN1 LAMC2 NIBAN1 SCPEP1 RASGRP3 ECM1 LIF KLK11 CDKN1A INAVA CTSH ADAM10 NFKBIA TICAM1 IFIH1 AKR1C1 CD74 GALC POU2AF1 RRAD KDM6A UCHL1 PTHLH
TOB2 SP100 CCND2 RRBP1 CMAHP FRMD4B EFNA1 JMJD1C RBPMS RIGI SOX4 CHD9 TNFRSF10B COL4A6 WSB1 IRF9 RND1 BAZ2B SFRP1 HMOX1 RIPK4 NT5E IGSF3 GM2A HDAC9
PLA1A SQLE DLK1 DCLK1 OSBPL9 PRNP GADD45A PICALM AQP1 LAMP3 SMAD7 EGFL6 KRT23 SRPX STK26 PFDN4 RGS16 ELK3 KLK5 HLA-B MYO1B ITIH5 SPRY1 ITGA3 SIK1
CLEC2B DUSP10 ADGRF5 MIR22HG HSPH1 YEATS2 ZFP36 ARHGDIB SAMD4A MSMB AIM2 KLF4 PARP12 WEE1 PELI1 TMEM131L KLC1 GSDME IGF2R LAMC1 IFIT2 KRT15 ARMCX3 RNASE1 SASH1
MAF BEX1 RASSF2 SIRT3 CCNG2 PRKAR1A KANK1 LBH TIPARP OAT H2BC5 LYPD1 LAMA5 WDR26 SAMD9 TAP1 ELF4 XIC SP110 SWAP70 ZFP36L1 TUBB2B LAMP2 MYC TBC1D8
TNFSF4 PXDC1 MYH10 AKAP8L CLDN4 KCNK1 EGR1 ATXN1 MAP7D1 NR4A1 RRAGC PIK3C2A SAT1 UPK1B NMNAT2 DNAJB2 SIX1 OSBPL10 SPINK2 UBE2L6 CYB5R1 LAMB3 TIMP1 EIF3F CD93
